Organism: Homo sapiens
Source: Harmonizome dataset LINCS L1000 CMAP Signatures of Differentially Expressed Genes for Small Molecules
Set type: small molecule perturbation
Association: gene-small molecule associations by differential expression of gene following small molecule perturbation
Measurement: gene expression by L1000 assay

Increased expression (50):
GSTA1, NES, CYP1A1, CSRP2, DEFB1, ACSL1, DHCR7, NEDD9, UCHL1, IFI27, LDLR, RNASE1, THBS1, DCN, HOXA5, MID1IP1, CYB5A, CXCL14, RAB38, RND3, DPYSL3, IGFBP2, HMGCS1, SCD, 1060P11.3,
PALLD, ADD3, SELENOP, VAT1, CAST, MAOB, TIPARP, TMSB15A, FLRT3, RGCC, TRIM22, GSTP1, MSMO1, TAGLN, FABP6, GULP1, CRIP1, PTPRZ1, RGS5, ARMCX2, ENPP2, SCGB1D2, HMGCR, TLR4, HEBP2

Decreased expression (32):
HP, PKN2, AXL, SCG5, MET, PLAU, HS2ST1, CCL5, SOX9, RAB26, ENPP1, IGFBP1, LOXL2, HIPK1, ITM2A, COL6A3, COL5A2, SIK1, PRKACB, RNF167, NR2F1, DHRS2, TCAF1, P4HTM, KYNU,
CDC42, FOLR1, IKZF1, PLA2G2A, BASP1, TFPI, STX1A

Set: BRD-A73605923_-666_MCF7_6.0_h_10.0_um
